# CPC012 ASC 24H-BRD-K69888333-10.0

Organism: Homo sapiens
Source: Enrichr library LINCS L1000 Chem Pert
Set type: genes differentially expressed after treatment with a drug or compound
Resource: https://clue.io/

Up-regulated or higher (55):
- NR3C1 (nuclear receptor subfamily 3 group C member 1)
- CTNNAL1 (catenin alpha like 1)
- SYTL2 (synaptotagmin like 2)
- GAPDH (glyceraldehyde-3-phosphate dehydrogenase)
- CTRB2 (chymotrypsinogen B2)
- ITGA4 (integrin subunit alpha 4)
- OGFRL1 (opioid growth factor receptor like 1)
- ETF1 (eukaryotic translation termination factor 1)
- ARHGAP19 (Rho GTPase activating protein 19)
- ATP6V0A1 (ATPase H+ transporting V0 subunit a1)
- ABCC8 (ATP binding cassette subfamily C member 8)
- ANK1 (ankyrin 1)
- ULK2 (unc-51 like autophagy activating kinase 2)
- GUCY1B2 (guanylate cyclase 1 soluble subunit beta 2 (pseudogene))
- CDKN2D (cyclin dependent kinase inhibitor 2D)
- TIMP3 (TIMP metallopeptidase inhibitor 3)
- ID4 (inhibitor of DNA binding 4)
- CRY2 (cryptochrome circadian regulator 2)
- ADCYAP1 (adenylate cyclase activating polypeptide 1)
- APLNR (apelin receptor)
- POU4F3 (POU class 4 homeobox 3)
- ITPR1 (inositol 1,4,5-trisphosphate receptor type 1)
- TRIM2 (tripartite motif containing 2)
- XK (X-linked Kx blood group antigen, Kell and VPS13A binding protein)
- CMAS (cytidine monophosphate N-acetylneuraminic acid synthetase)
- LRP3 (LDL receptor related protein 3)
- KNOP1 (lysine rich nucleolar protein 1)
- FCGR2C (Fc gamma receptor IIc (gene/pseudogene))
- CEP85 (centrosomal protein 85)
- MPP3 (MAGUK p55 scaffold protein 3)
- IL6ST (interleukin 6 cytokine family signal transducer)
- HUNK (hormonally up-regulated Neu-associated kinase)
- HIC2 (HIC ZBTB transcriptional repressor 2)
- GYS1 (glycogen synthase 1)
- PRDM2 (PR/SET domain 2)
- ATP6V0E1 (ATPase H+ transporting V0 subunit e1)
- AGPAT1 (1-acylglycerol-3-phosphate O-acyltransferase 1)
- ANAPC5 (anaphase promoting complex subunit 5)
- FOXC2 (forkhead box C2)
- DPY19L2P2 (DPY19L2 pseudogene 2)
- BRD3OS (BRD3 opposite strand)
- CALCRL (calcitonin receptor like receptor)
- ZNF821 (zinc finger protein 821)
- IGSF3 (immunoglobulin superfamily member 3)
- AKT1 (AKT serine/threonine kinase 1)
- DNAJB2 (DnaJ heat shock protein family (Hsp40) member B2)
- STK38 (serine/threonine kinase 38)
- KRT31 (keratin 31)
- NAV2 (neuron navigator 2)
- DBH (dopamine beta-hydroxylase)
- CLCNKB (chloride voltage-gated channel Kb)
- ADCY9 (adenylate cyclase 9)
- ADA (adenosine deaminase)
- ASMT (acetylserotonin O-methyltransferase)
- MARS1 (methionyl-tRNA synthetase 1)

Down-regulated or lower (35):
BRCA2 CREB3L1 PKLR HERC6 RPA1 WSB2 ASGR2 NALF2 FERMT2 BCKDK GOLGA2 MPC2 BTC MAPK13 BAD JMJD6 CCHCR1 NPEPL1 ERG NRIP1 ETV3 COL11A2 APOC4 WNT7A RREB1
REEP4 FZD7 RPS6 DUSP4 SMARCD2 TIMM17B MYL9 STAT5B CFLAR BCL10
